# Mitomycin C-0.5 mg/kg in Saline-Rat-Liver-1d

Organism: Rattus norvegicus
Source: Enrichr library DrugMatrix
Set type: genes differentially expressed in rat or human cells and tissues after a compound
Resource: https://ntp.niehs.nih.gov/drugmatrix/

Up-regulated or higher (265):
Slco2b1, Rbpms2, Retreg1, Pcbp1, Atp6ap2, Atp6v0e2, Rnf19a, Gclm, Pgcka1, Pabir1, Ubl3, Serpina7, Cyp2c6, Ammecr1l, Zc3h15-ps3, Marchf6, C1qbp, Amfr, Dhtkd1, Hnrnpk, Eif4g2, Ppfibp1, Gstcd, Pacc1, Chmp5,
Fbxo9, Cpeb4, Cyb5a, Aadat, Id2, Adss2, Ddx1, Cops9, F5, Clpx, Fabp1, Glul, Tstd3, Bmp1, Gucy1b2, Psmb4, Zfand6, Atg12, Auh, Erlin1, Apoa1, Etfb, Itih3, Sar1b, Stard7,
Man1a1, Atp13a1, Rnf128, Ybx3, Trim11, Mmp2, Uqcrh, Lamp1, Eif3h, Aldh3a2, Psme4, Son, Dpp4, Foxa2, Sorbs1, Tacr1, Shfl, Prdx1, Map4k3, Msmo1, Dpyd, Pecr, Acy1, Rpl6, Cmtr1,
Cyp3a23-3a1, Uqcrc2, Hacl1, Cyp4f6, Ephx2, HIAT1, Fabp7, Mrpl50, Tns1, Carhsp1, Usp38, Sult1a1, Prelid1, Popdc2, Os9, C3, Alb, Arl8b, Nptxr, Diaph1, Tmed9, Tm9sf2, Scn4a, Cdk9, Ndufa3,
Kdelr2, Serp1, Paxx, Srsf11, Immt, Chpt1, Inhbe, Rida, Cxhxorf38, Gadd45a, Aox1, Slc38a3, Lrpprc, Ephx1, Cdh1, Rita1, Oas1k, Zfx, Nipsnap3a, Kank1, C9h2orf69, Pgap6, Gne, R3hdm1, Vps51,
Cyp1a2, Aldh6a1, Idi1, Asic3, Prkd3, Cyp51, Zfhx4, Acsl4, Snx5, Tmed7, Sts, Med1, Hmga2, Rbbp6, Hmgcs1, C2, Acsm2, Wbp1l, Mat2b, Grhpr, Vegfa, Emc3, Ssx2ip, Abhd8, Zfp36l1,
Slc6a13, Lipc, Lgals8, Osgin1, RGD1309362, Cpt1a, Azgp1, Cd14, Proc, Arf4, Irf2bpl, Faap24, Ei24, Rbm39, Rpsa, Mif, Inmt, Rab5if, Cisd1, C13h1orf115, Txn1, Cope, Pc, Mrps35, Pon2,
Slc25a30, Acadvl, Mag, Dnaja2, Lypla1, Rnase4, Decr1, Sft2d2, Gk, A2m, Acss2, Atp5f1a, Uba2, Prodh1, Sult2a1, Atp5mc1, Asgr1, Nlgn2, Col18a1, Ppp4r3a, Ghdc, Cdv3l1, Klkb1, Gpm6a, Apoa5,
Clta, Itga7, Adora3, Hdip1, Strip1, Glyatl2, Acyp1, Akap4, Ninj1, Ppp1r3c, Rad23b, Fam91a1, Glod5, Itih4, C4bpa, Tgoln2, Cyp3a18, UGT1A6, Slc14a1, Mgst1, Tpt1, Rps8, Rapgef4, Ndufs2, Cxxc5,
Gnmt, Serpina3c, Sephs2, Fmo5, Pon1, Rrp15, Ankrd13c, Usp33, Smad5, Fetub, Acat1, Rufy1, Cmbl, Ibsp, Pxmp2, Cltc, Sc5d, Gc, As3mt, Larp4b, Cdc50a, Apcs, Gabarap, Pah, Dusp7,
Cnn3, Pdcd2, Hprt1, Ppp1ca, Nme2, Rmnd5a, Tmem248, Aif1, Rbbp7, Chst10, Tmem150a, Trappc13, Ppa1, Capn15, Enpp3

Down-regulated or lower (335):
Abcb11, Abcc6, Abhd14b, Acaa1b, Acaa2, Acadm, Acads, Acly, Acox2, Acp2, Acsl1, Adhfe1, Adipor2, Adra1b, Adra2b, Agxt2, Akr1a1, Akr1c14, Akr1d1, Alad, Alas2, Amacr, Anapc2, Apoa2, Apoc1,
Aqp5, Arg1, Arhgef28, Aspg, Tat, Atosa, Atp1b1, Atp5f1c, Atp5f1d, Atp5mc2, Atp5mc3, Atp5pb, Atp5po, Atp6v0b, Atp6v1c1, Avpr1a, Baat, Babam2, Bet1, Bsg, C18h18orf32, C4bpb, C9, Ca3, Calm2,
Cavin3, Ccdc80, Ccl6, Cd1d1, Cd302, Cdo1, Ces1c, Cfl1, Chdh, Ciao2a, Cideb, Cisd3, Clcn1, Cldn3, Clec4f, Cmc1, Cmpk1, Col4a1, Comt, Cox5a, Cox7b, Cp, Cpb2, Creg1, Crem,
Csad, Csrp1, Cth, Ctsh, Cuta, Cycs, Cyp2a2, Cyp2c11, Cyp2c22, Cyp7a1, Dcxr, Ddc, Depp1, Dgat2, Dhrs1, Dhrs3, Dnajc15, Dnajc3, Dnase1l3, Uox, Dnpep, Dohh, Dpm2, Dpys, Dus1l,
Dusp3, Ebpl, Echs1, Eef1b2, Eef2, Eif2s1, Enpp2, Epcam, Erp29, Esd, Ethe1, Fads2, Fah, Fahd1, Fahd2a, Fasn, Fbp1, Fh, Fkbp11, Fmo3, Fst, Fth1, Furin, G6pc1, Gamt,
Gbe1, Gjb1, Grpel1, Gsr, Gsta2, Gstm1, Gsta3, Haao, Hacd2, Hadh, Hal, Herpud1, Hp, Hrg, Hsd17b2, Hsd17b6, Hspb8, Hspe1, Icam1, Isca2, Ivd, Jtb, Kcna2, Khk, Klf15, Pnp,
Kmo, Lage3, Lamp2, Lamtor1, Lcat, Ldha, Ldhal1, LOC100910973, LOC120101643, LOC498277, Lsm14a, Map2k5, Marveld1, Me1, Mpp1, Mpst, Mrpl14, Mrpl15, Mrpl17, Mrpl28, Mrpl9, Mrps16, Mrps23, Mrps24, Msrb1,
Mtarc2, Mtch2, Naxe, Ndufa5, Ndufb10, Ndufb11, Ndufb5, Ndufb8, Ndufs7, Nedd4, Nedd8, Nfib, Nit2, Npc2, Nr0b2, Nr1h3, Nudt16l1, Nudt7, Orm1, Otc, P4hb, Pbld1, Pck1, Pdia3, Pdk1,
Peli1, Pemt, Perp, Pfdn1, Pfkfb1, Pgam1, Pgk1, Pgls, Pgrmc1, Phb2, Phpt1, Pigr, Pklr, Plg, Pmpca, Pmvk, Pnrc1, Polg2, Prdx2, Prdx4, Prph, Psma6, Psmb3, Psmb7, Psmc1,
Psmc2, Psme1, Psmg1, Pth2r, Pttg1ip, Pxmp4, Qprt, Rab38, Rack1, Rarres2, Rbp1, Rcbtb2, Rcl1, Reep6, Retsat, RGD1561181, RGD1565157, Rnaset2, Rnf10, Rnls, Rpl10, Rpl10a, Rpl12, Rpl32, Rpl39,
Rps10, Rps11, Rps15, Rps17, Rps19, Rps20, Rps6, Rraga, Rrp7a, RT1-Da, S100a16, Samm50, Scp2, Sdf2l1, Sdhb, Sec11c, Sec22b, Selenof, Selenop, Selenow, Serpina10, Serpina3n, Serpind1, Shmt2, Slc22a18,
Slc25a10, Slc25a25, Slc25a3, Slc2a2, Slc37a4, Slc38a2, Slc39a8, Slco1a1, Smim14, Snw1, Sod1, Sparc, Ssna1, St3gal6, Stac3, Stard10, Stbd1, SULT1C1, Sult1e1, Sumo3, Swi5, Taldo1, Tbca, Tfam, Thada,
Timm23, Timm8a1, Tln2, Tm4sf4, Tmbim6, Tmed2, Tmem14c, Tmem176a, Tmem223, Tmem256, Tmem53, Tmem97, Tram1, Tsc22d1, Tsku, Tst, Tuba1b, Tubb4b, Tyrobp, Ubl4a, Ugdh, Ugt2b15, Upb1, Urah, Use1,
Vdac2, Vdac3, Vkorc1, Vps29, Vrk3, Vtn, Wbp2, Wfdc2, Zfp354a
